Screen: Increased resistance to toxin in HT-29, V. parahaemolyticus with active T3SS2
Species: Homo sapiens
Database: BioGRID ORCS
Description: Phenotypic readout: cell proliferation|HT-29 cells were exposed to the gram-negative marine bacterium V. parahaemolyticus which usually expresses two type III secretion systems: T3SS1 and T3SS2. In this screen T3SS1 has been inactivated and only T3SS2 is functional. Cells were screened for gene knock-outs that conferred resistance to T3SS2 induced toxicity.|This screen is one of two biological replicates from this paper (screen 3 and 4 are replicates)
Cells: HT-29 (Colonic Adenocarcinoma Cell Line)
Setup: Toxin Exposure, 3 Hours, V. parahaemolyticus with active T3SS2
Phenotype: response to toxin
Library: Avana (CRISPRn, knockout, Cas9)
Format: Pool, positive selection
Genes scored: 1150
Analysis: STARS
Study: Blondel CJ (2016), PMID 27453484

Hits (1150):
SLC35C1, GMDS, STK11, SPTBN1, SPTAN1, FUT4, MARK2, KCTD10, SLC35A2, DHX29, RALGAPB, RCOR2, ABI1, MAP3K11, ZHX1-C8orf76, WASF2, NXT1, ARID1A, BRK1, ARHGAP1, PHLDA2, SYT12, HARBI1, MYBPC3, AMBRA1,
GRK2, KCTD5, OR4D6, GHRH, EPB41, SEMA4B, GPHA2, MS4A8, USP9X, NCKAP1, XTBD1, LRRC55, HDAC7, ARAF, PRDX5, CAVIN3, OR4C46, AAMDC, SAA2, OR6B1, OR4C16, SLC15A3, MARCHF1, CDKN2A, SLC43A3,
OSER1, CPSF7, ZBTB3, GPR137, FERMT3, ZNF281, CST6, OR4A16, HSBP1, KCNK7, PLAAT1, DPF2, SLC25A22, RAB11FIP2, TMEM33, ADAMTSL2, FAM162A, WEE1, RABL6, PTEN, ANK3, CLDN15, FJX1, AHDC1, LOC7795,
CHCHD7, GALNT4, FRRS1L, KCNA4, MARVELD3, ALYREF, LIN52, LY6G6D, FZD4, CSKMT, OR4C13, EVPLL, DDB2, JMJD6, BSCL2, TNIK, RELA, SAC3D1, CCDC88B, TCEA2, CASQ2, SCGB2A1, HEPHL1, GTSF1L, RIGI,
LIPE, OTX1, XKR7, SNIP1, SLC39A13, PSRC1, MERTK, PGM2L1, LCE3C, CHRDL1, PHPT1, B4GALT1, SLC22A25, EML4, OR4D11, NAA40, PCDH11Y, CALU, POU2F1, C20orf173, ARRB1, TCERG1L, RPL17-C18orf32, FAM89B, SELENOH,
GTF3A, CHMP6, OR2AT4, OR5AN1, PGA4, PGA5, PGA3, PLAAT2, CEP170B, STX19, SYT7, SS18, PRICKLE2, UTP15, OR52E8, ARL4A, FOSL1, XKR4, GPR152, KRT33B, SLC25A45, OR5B3, LRTM1, DNAJC1, TM7SF2,
KRTAP5-1, SLC4A2, MRGPRX2, OR4K13, CATSPER1, EGFL6, SCYL1, MIR1-1HG, GDPD5, TESMIN, NUDT22, OR8U3, LPXN, BMP2K, TMEM54, ABTB2, GGNBP2, CAMP, ZP1, FLRT2, HLA-B, BATF2, FBXL14, ANGPTL2, SAT1,
MAP1LC3A, ARRDC4, OR5B21, ATG2A, EFEMP2, NRXN2, ROBO1, CGGBP1, CSRP3, CDKN1C, ETV6, RPAP2, AAR2, FOLR2, INF2, NME5, CDC50B, ATP6V1A, MS4A15, AVP, PRUNE2, TMEM151B, SPINT1, OR5F1, LDLRAD3,
LBHD1, MAVS, ASRGL1, ATG16L2, ANO3, ULBP3, OSBP, AP2B1, OR4A47, AMIGO2, MTX3, TLE6, NPAS4, FOCAD, UCP3, GAMT, GDF15, TBATA, SNX32, GNA12, CDK8, ZNF572, IFTAP, TPSD1, SLC22A11,
CNBD2, EYA2, OR4P4, TP53I11, TNFAIP2, SF3B3, GPR31, GLRX2, PLAAT4, FAM181B, TMEM91, APOL3, PROS1, LRIT2, OR8H3, PLAAT5, SCGB1D1, DHX58, EHD1, GGT7, STX2, ACCSL, GPATCH4, MYO3A, CARNS1,
MYLK4, GLB1, PDX1, TRIM44, THOC1, FIBP, HSPA1A, CCDC85B, ALDH4A1, FMN1, TMEM14A, THBD, APLNR, AKR1C2, SMYD2, KCNA6, SLC22A8, NELL2, CRYGS, GSTM4, CFAP96, VANGL2, ASTN2, OR51A2, SNRNP35,
OR8H1, SWAP70, STX3, CLDN18, SART1, FHL5, RPS12, GJD2, MESP1, C1orf115, CHMP1A, EML3, TLE1, NAPEPLD, NTN4, CASTOR1, KRTAP5-3, RAB8A, MED31, TRAPPC8, MIDN, CCDC9, SLC67A2, ABCC8, FRZB,
OGA, RCCD1, AMDHD1, B3GAT1, CALCB, POPDC3, EAF2, GPAT4, YPEL4, SLC52A2, FNDC9, KRTAP3-2, TULP2, BICD1, MAP2K7, RNGTT, SLC9B1, NAALADL1, MRGPRF, VEGFB, USP3, TMEM94, MR1, PREX2, DLGAP4,
HSPA1L, SSX3, CD6, FBXW7, PWWP3A, KIAA1549, TBX18, TRIM51FP, TMEM100, SERGEF, ZNF467, HOXA11, HDHD3, RPP14, PAWR, MBD1, REP15, VWA1, PTTG1IP, SDC2, P4HA3, FAM9A, IL27RA, SLC7A2, UQCC3,
TNNC2, CNTNAP2, GPD1L, RNF224, SLC39A3, DOP1B, OR3A1, TCIM, ANKRD13D, SRXN1, SAMD7, RBM42, RPL17, ATF7IP2, HIP1, SLC25A37, ATF3, TAOK2, PEA15, NUDT8, TMED9, TCN1, SPINDOC, ADAMTS6, GPR132,
GNG3, ZNF561, TINAG, NUMBL, PEDS1, PCBD2, APOL6, SAA1, RBPMS2, ZCCHC10, RELCH, FTMT, ADCYAP1R1, NUP107, CCL7, RELT, JUNB, OR8U1, C11orf68, OR51A4, DDIAS, OSGIN1, PRH2, VWCE, DLK2,
PLA2G4A, CNTNAP3, C11orf65, ST3GAL2, LRRC46, L3MBTL1, KCNE4, KLC2, C11orf58, TNRC6C, FUBP3, MBD3L4, MBD3L3, MBD3L5, LEMD3, PML, SOX12, KCNK3, BCL6B, EPGN, TRIM3, NOCT, SPATA19, SERPINE2, TUBB3,
SLC25A32, LHX2, ATP9A, HOXB2, OR10W1, MGRN1, CNOT10, DDX39A, FGF19, SPATA25, DTX4, ZNF629, PRKCE, ESPN, CLTB, GOLGA7, DSG2, LNX2, MTCL2, SNX15, SAXO4, ARHGAP15, ATP2A1, TSLP, LRRC17,
SCAND1, ZNF197, E2F2, CTNND1, MAST2, CAMKV, SEPTIN5, NINJ2, CYP7B1, MAK16, HADH, HEATR9, SFXN5, RPL12, RIOK3, CYSLTR2, ZNF469, SFN, SPTLC1, RORC, FEM1A, HOXD3, SIX4, PTCRA, TMEM107,
DENND1C, ZDHHC24, AADAT, HTR4, SMOX, LIMK2, MAF1, CLDN23, EDAR, ENTREP3, TLR1, TENT4A, ZBTB8B, ITGA2B, UBTD2, SLC36A4, COG2, SIPA1, XPNPEP2, ERICH6B, DEPDC4, CD7, ANKRD31, VGLL2, PTK2B,
BNC2, HPCA, IRAG1, ITGB5, TMEM86A, ACSL4, TPPP2, BMP3, ACOT11, FZD1, EFNB2, SLC61A1, ZNF317, TTL, OR10Z1, DNAAF10, CPT1A, PEDS1-UBE2V1, BAAT, CELF1, GK2, INTS9, EIF2S1, TTC23L, SLC25A24,
RPS6, TGIF2-RAB5IF, SEMA3C, SPAG17, SH2B1, SNX8, CAND2, OR2H1, NCAN, ADGRG3, GPIHBP1, SNRPD3, PAQR5, ROS1, SCRN1, MS4A6A, ADH4, LDB1, KPNA2, ALAS2, ZNF18, PLBD2, PLS1, FAM47E-STBD1, MTUS1,
CSRNP3, FANCD2, SMYD4, NT5DC3, ANXA10, DTD1, CFAP20DC, IL1RAP, MICAL2, PSME3IP1, POLA2, CSTPP1, OR10V1, OR56B1, POLD4, SEC24C, CCT5, SP6, AMBN, BEST2, TMEM219, SLC16A11, LINC02910, WDR54, CDK17,
ATP6V0D1, MS4A4A, L3MBTL2, UROD, OGT, ACY3, ZGPAT, EBF4, ZFP64, SSTR5, OR10G7, NEO1, CNPPD1, OR8I2, SLC9A8, TMEM126A, RRM1, SERP1, DEPP1, TAC4, CORT, PGAP2, LRRC37A2, OR5AS1, SCGB1D2,
ATP11B, GAL, KCNJ11, ANAPC2, ZNF670, FAM89A, MAP4K2, RPL26, ATP5PD, CYP24A1, PTPN3, PRRG1, SLC7A3, TIPE1, CDR2, OR5T1, GJA4, DBP, IL24, CDC42BPG, TNFRSF18, EFNB1, DYNLL1, OR4X2, DACT1,
MTMR4, KCNIP1, SRSF3, TMEM63B, ALDH5A1, YWHAZ, MCHR1, ALX4, PCIF1, UBR7, GMEB2, ZCCHC12, CACUL1, CNN3, C16orf78, GLUL, OR5M1, TEX261, ADRA2B, TRAM1, MYBPH, IGDCC4, C10orf62, ARMCX1, LST1,
TNS4, PKD1L1-AS1, ARPC5L, SPINT4, PSEN2, IL26, PLCL1, GRB14, FKBP14, STAM2, NSMF, OR8J3, RC3H1, FAM168A, RPL27A, BIN1, PROSER1, IMPA2, ANKEF1, BPIFB4, ZNF512B, NOX4, SPIN2A, CALML6, TAFA5,
RGS13, SPEM2, TFAP2C, PKP3, TGFBR2, RAD18, FASTKD3, CD44, CTNNAL1, MSRB3, TRPC4AP, UBE4B, KCNQ5, HES7, IGSF1, WDR6, HMG20A, SLC12A6, DIRAS1, ZNF148, RAB29, HMCN1, NPEPL1, PAAF1, PRPF40B,
SLC43A1, C11orf91, SERPINF1, TSG101, ACKR2, TEX35, DUSP22, IL3RA, ZNF43, RPS15A, MED21, ARHGAP44, UBASH3B, OR8H2, BRICD5, CTTNBP2, MS4A12, TFCP2L1, RIN1, DAGLA, NTHL1, PRG2, MTNAP1, CDY2B, CDY2A,
KAZALD1, BSND, SBF1, ZNG1F, PLEKHM1, MBD3L2, TFF1, CAPN13, MOG, TATDN2, OR4C6, CCDC92, OR4C12, PNKD, TMEM240, KIF4B, DCAF10, FBXO9, APOBEC3D, PTPRJ, EEPD1, LEFTY1, TOP2A, TMEM171, SLC10A3,
REX1BD, H2AC16, TAB2, EXOC3L4, PSG11, VGLL4, ADRA1D, MED14, NBN, ZNF682, TMTC4, FAM78B, FHDC1, SIPA1L3, LRRC10B, LSP1, RHOH, THRSP, XRCC6, IRF2, IGLL1, SAMD4A, REM1, WT1, CORO2A,
TRPV5, TMEM216, TLR8, MC3R, SMU1, GALNT18, CD55, CLEC4C, USP45, RCHY1, TRIQK, SMCP, GSTM1, KLK8, SMARCD2, UBOX5, IQGAP1, OR8K5, MCM3AP, RPL29, MMP7, PCSK2, CABP4, CCDC14, CALCA,
RAB25, C1orf53, ARHGEF28, BTF3L4, DHCR24, FMR1, GNB5, ORAI1, GPR135, CLEC1A, SPPL2A, PRKD1, PPP6R2, GDF10, MSMP, ASL, TSPAN18, TRIM17, SELENOS, SCAPER, CXorf58, RWDD2A, ZNF681, MPP4, R3HDM1,
CWC27, PRPS2, SLC25A46, NEURL1, OGG1, GABRG3, AFF4, LXN, LARGE2, TSPAN4, FAM32A, HNRNPR, AVPI1, IL20RB, EVA1A, TRPT1, LONRF3, PLCB1, MACROD1, MROH7, HOXB5, SERPINH1, PSMA3, DISP3, THSD1,
PCGF1, MRGPRD, LCT, ZNF358, DCDC1, LTBP3, KRT14, ARPC1A, ZCCHC14, OR52E6, TMIE, FLVCR2, KRTAP23-1, CHRNG, ABHD16A, IHO1, PIWIL2, CDH26, PANX1, IL20, ALDH6A1, TMEM165, FUT6, CDHR3, CBX1,
RASSF6, SEZ6L, RSAD1, CALD1, DGAT2, PCDH1, ADAMTS7, ZNF385A, LCMT2, TMX4, ATP13A4, EDNRA, DTNA, REEP5, MAP6, FASTK, GTF2IRD2B, ZNF646, CIBAR1, YTHDF2, OR5D13, GSTM5, BEND7, LMBR1, SLC7A11,
DYSF, RXRA, FANCB, ZNF461, ACTR3, RUFY2, MEIG1, TROAP, RALGAPA2, FOLH1, MPL, ZPBP, PI4K2B, IDH2, TMEM109, LIN28A, TRIM49C, TRIM49, SAGE1, QNG1, SLC2A4RG, C9, OLFML3, TOPBP1, OR52W1,
MLLT11, ZNF764, KRT38, S100A4, GPR68, MRGPRX3, DENND6B, DNAJC17, DTX3L, GFRA3, PTPRT, MAPRE1, NRIP3, SOAT2, CHRNA4, GINM1, CNTRL, SCGB3A1, FLACC1, PHIP, LINC02907, ELSPBP1, PRR21, STIM2, SLC22A10,
SLC47A1, COMMD7, IDO1, MAPK8IP1, ARL4C, C12orf76, GIMAP2, MUC5B, LOXL1, NINL, IGFL1, FAM76B, ICAM5, SLC7A13, CFAP36, FER1L6, ARID4A, CADM2, OR5P2, ARMH1, EHF, NANP, SYNJ2, XRRA1, MMP11,
KBTBD4, MTMR2, SLC22A6, TTR, JRKL, KLHL5, DNAAF4, EXOSC4, RFTN2, DAO, OR1S1, DPYSL5, ZMYM3, NRM, OR5A2, GCKR, TFAP4, NIPSNAP1, ELK1, RAPH1, PMEPA1, ILRUN, OR4B1, DRD5, ARG1,
TENM4, PRPH2, SPI1, ZNRF4, POGLUT2, RUSC2, TOMM20L, OR5J2, TBC1D24, BTBD18, ZBTB6, ECHDC3, CRYBB1, KRT10-AS1, TBX10, ADAM29, S100A9, AIMP2, CAMK2N2, SCP2D1, PHB1, P2RX2, AKAP7, CFAP91, SLC30A1,
EMID1, ZFYVE1, PRR9, GBP2, M1AP, NUTM2G, CCDC77, MS4A10, CYP26B1, KCNB1, BMX, RAB3IL1, ERC2, AP1AR, DOCK4, MND1, ZCCHC17, CCDC110, THBS1, KREMEN2, SQSTM1, SCAMP2, RAB27B, MITF, AUH,
FOXS1, ENDOU, MRPS34, BPIFA3, DKK4, HNRNPUL1, KRTAP10-1, FUCA2, POLI, HYAL3, PHF14, ICAM3, ZNF524, MMP24, MUC6, HP1BP3, DLX2, PHOSPHO1, FANCF, ACTR2, ELL3, HAUS6, ECHDC2, PHRF1, SHPRH,
TOP6BL, GSR, UBAC1, MARCO, ACER2, GALNT1, SOHLH1, ATP6V0B, HAUS1, SCN1A, ANK2, PMP2, NRSN1, NPC2, DALRD3, LMO2, GP1BA, APOL5, PLOD3, OR2AG2, ADM, EVC, SLC1A2, OR2D2, MS4A13,
ANKIB1, GTF2A1L, PLEKHA3, NPFFR1, TNFSF18, LNPK, ZNF106, TAC1, PCDHGA6, RBM33, CKAP5, TRPC6, HIGD1B, JPT1, STK32A, SBF2, OAT, ARFGAP2, ATAD5, SMIM3, MYO18B, SNCAIP, GPX7, SCN4B, HLF,
ALKBH3, AARSD1, USP31, CALHM4, TSPYL6, ZNF621, BAZ2A, B3GALNT2, LRP12, LRRC1, GRM5, SORBS3, OR52N1, KBTBD3, ACAT1, DBT, LGALS7, KRTAP10-3, DEFB135, KRTAP10-12, SPATA31A3, DESI1, PTGES3L-AARSD1, COMMD3-BMI1, PXDNL
